Organism: Mus musculus
Source: Enrichr library RummaGEO DrugPerturbations 2025
Set type: genes differentially expressed after treatment with a drug or compound
Resource: https://rummageo.com/

Up-regulated or higher (34):
- Alpk1 (alpha-kinase 1)
- Asz1 (ankyrin repeat, SAM and basic leucine zipper domain containing 1)
- Ccl20 (C-C motif chemokine ligand 20)
- Cftr (CF transmembrane conductance regulator)
- Clec4d (C-type lectin domain family 4, member d)
- Duox2 (dual oxidase 2)
- Duoxa2 (dual oxidase maturation factor 2)
- Ero1a (endoplasmic reticulum oxidoreductase 1 alpha)
- Fgl1 (fibrinogen-like protein 1)
- Hp (haptoglobin)
- Hpx (hemopexin)
- Ier3 (immediate early response 3)
- Itih3 (inter-alpha trypsin inhibitor, heavy chain 3)
- Lcn2 (lipocalin 2)
- Lrg1 (leucine-rich alpha-2-glycoprotein 1)
- Lrtm2 (leucine-rich repeats and transmembrane domains 2)
- Nos2 (nitric oxide synthase 2, inducible)
- Orm1 (orosomucoid 1)
- Prtn3 (proteinase 3)
- Runx1 (runt related transcription factor 1)
- Scube3 (signal peptide, CUB domain, EGF-like 3)
- Serpina10 (serine (or cysteine) peptidase inhibitor, clade A (alpha-1 antiproteinase, antitrypsin), member 10)
- Spp1 (secreted phosphoprotein 1)
- Slc37a1 (solute carrier family 37 (glycerol-3-phosphate transporter), member 1)
- Slc41a2 (solute carrier family 41, member 2)
- Socs3 (suppressor of cytokine signaling 3)
- Steap4 (STEAP family member 4)
- Tgfbi (transforming growth factor, beta induced)
- Tgm2 (transglutaminase 2, C polypeptide)
- Thbs1 (thrombospondin 1)
- Tifa (TRAF-interacting protein with forkhead-associated domain)
- Trem1 (triggering receptor expressed on myeloid cells 1)
- Tspan4 (tetraspanin 4)
- Wee1 (WEE 1 homolog 1 (S. pombe))

Down-regulated or lower (11):
- Tlcd2 (TLC domain containing 2)
- Acsl1 (acyl-CoA synthetase long-chain family member 1)
- Abcb11 (ATP-binding cassette, sub-family B member 11)
- Sco2 (SCO2 cytochrome c oxidase assembly protein)
- Hacl1 (2-hydroxyacyl-CoA lyase 1)
- Fabp2 (fatty acid binding protein 2, intestinal)
- Tymp (thymidine phosphorylase)
- Mme (membrane metallo endopeptidase)
- Thoc5 (THO complex 5)
- Acaa1a (acetyl-Coenzyme A acyltransferase 1A)
- Josd2 (Josephin domain containing 2)

Gene set: GSE144443 10 V 1 NICOTINAMIDE MOUSE
Study: GSE144443
